Gene set: Rolipram-75 mg/kg in CMC-Rat-Liver-1d
Species: Rattus norvegicus
Database: Enrichr library DrugMatrix
Set type: genes differentially expressed in rat or human cells and tissues after a compound
Resource: https://ntp.niehs.nih.gov/drugmatrix/

Up-regulated or higher (265):
Aadat, Abcb11, Abhd17c, Abhd2, Acadl, Acox1, Acox2, Acsl4, Adamtsl4, Adtrp, Ahcy, Akap4, Akr1c14, Akr1d1, Alcam, Aldh6a1, Ammecr1l, Ang, Aox1, Apcs, Apoa5, Araf, As3mt, Asgr1, Aspg,
Tat, Atf3, Atp1b1, Atp2b1, Atp6ap2, Atp6v1a, Azgp1, Bach1, Bag3, Bpnt1, Btg2, Bzw1, C13h1orf115, C17h6orf62-ps1, C2, C3, C4bpa, C4bpb, C5l1, C9, Cast, Ccdc47, Ccl22, Cd14, Cd302,
Cd53, Cdc50a, Cdo1, Cept1, Cfi, Chac1, Cisd1, Clp1, Clpx, Cltc, Clu, Coa5, Cp, Cpeb4, Cpne8, Cpt1a, Ctsl, Cul3, Cxcl1, Cxxc5, Cyb5a, Cycs, Cyp1a2, Cyp2c6, Cyp2e1,
Cyp3a23-3a1, Cyp3a9, Cyp51, Cyp7a1, Ddx6, Decr1, Degs1, Dhrs1, Dnajb9, Dpyd, Dsp, Ece1, Echs1, Eci3, Ehhadh, Eif4g2, Eif5, Emc3, Ephx2, Esd, F10, F5, Fabp7, Fetub, Fgb,
Fmo5, Fndc3b, Fos, Gadd45a, Gk, Glul, Glyatl2, Gne, Gsap, Hacl1, Hadhb, Havcr1, Hectd1, Herpud1, HIAT1, Hmgcs1, Hp, Hprt1, Hrg, HSD3B, Hspa5, Hspa8, Icam1, Id2, Idi1,
Ier2, Insig2, Ip6k1, Isca2, Itih3, Ivns1abp, Jade1, Jun, Junb, Kat2b, Kctd6, Klf6, Klf9, Klkb1, Kynu, Lamp2, Lcat, LOC120102456, LOC679725, Lrpprc, Map2k5, Marchf6, Masp1, Mat1a, Mfsd2a,
Mphosph8, Msmo1, Mtpn, Myo1b, Ndufa3, Nedd4, Nedd4l, Net1, Nipsnap3a, Nit1, Nlrp6, Npm1, Nqo1, Nr0b2, Nr1h4, Nrbp2, Nus1, Orm1, Os9, Osbpl9, Osgin1, Pabir1, Pah, Pck1, Pdk4,
Pigr, Plg, Plk2, Plpp3, Pnpla2, Pnrc1, Pon1, Pon2, Ppp1cb, Ppp1r3c, Prkar2a, Prkd3, Prodh1, Psmd2, Pts, Rab11a, Rab6a, Rad23b, Rapgef4, Rbm39, Rbm8a, Rcl1, RGD1565889, Rhoa, Rida,
Rmnd5a, Rpl6, Rps3a, Rraga, Sar1b, Sc5d, Sdc2, Sds, Sec23b, Sephs2, Serpina3n, Serpind1, Serping1, Sft2d2, Sik1, Slc10a1, Slc25a25, Slc25a30, Slc27a2, Slc38a2, Slc40a1, Slc4a4, Slc6a13, Slco1a1, Slco1a8,
Slco2b1, Snx5, Sorbs1, Spcs3, Srd5a2, Srsf5, Stat3, Stmp1, Stradb, Sts, Stt3b, Sult1a1, SULT1C1, Sult2a1, Dst, Sypl1, Tacr1, Tcp1, Tm4sf4, Tmed10, Tmem176a, Tmt1a, Tnf, Tpt1, Trappc13,
Ttn, Txnip, Ube2b, UGT1A6, Uqcrc2, Usp14, Vegfa, Vmp1, Vtn, Xylb, Zeb1, Zfand6, Zfp110, Zfp36, Zfp36l1

Down-regulated or lower (335):
Tprg1l, Tuba1b, Nt5e, Tagln2, Rbp1, Ugp2, Rpl39, Selenow, Pemt, Timm8a1, Cxcl12, Rab5if, Mrpl16, C18h18orf32, Gjb1, Bkgd, Hsd17b2, Fkbp11, Gls2, Erp29, Plin3, Furin, Ndufb5, Mogs, Mif,
Fads2, Gamt, Apoa1, Cideb, Gclc, Hoga1, Cmpk1, Rexo2, Rnls, Pop5, Tmem205, Adora3, Khk, Selenbp1, Ccl6, Rpsa, Ugt2b15, Pef1, Cyp2a2, Mrps7, Ndufaf8, Comt, Rpl10a, Psme2, Abcc6,
RGD1309362, Ltbp4, P4hb, Vkorc1, Fahd1, Col4a1, Sec11a, Macrod1, Stard10, Atp5po, Acly, Pfdn5, Taldo1, Mrpl15, Alb, Phb2, Rcbtb2, Inhbe, Gnmt, Txn1, Arf5, Psme1, Hao2, Gckr, Acy1,
Sec11c, Mpst, Creld2, Psma4, Itih4, Tsku, Ubl4a, Srd5a1, Anapc11, Rps11, Uqcc2, Nedd8, Cstb, Trir, Prl3a1, Fads1, RGD1565157, Atp5f1a, Sigmar1, Me1, Psmb4, Ivd, Akr7a3, Tnfrsf9, Nlgn2,
Sdhb, Rpl10, Lamtor2, Use1, Mbl1, Nit2, Rpl32, Amfr, Rpl12, Aldh3a2, C1qa, Hsd17b10, Puf60, Sod1, Ssr2, Hnrnpm, Rnaset2, Tmbim6, Trap1, Mrpl32, Ca3, Arhgef19, Mmp2, Psmb3, RT1-Da,
Iah1, Timm13, Scp2, Psmb10, Atp5mc3, Ibsp, Rps15, Gsta2, Mrps16, Chchd3, Bola1, Cela1, Mpc1, Msrb1, Atp6v0b, Eef1b2, Serpina3c, Mrpl9, Sdhd, Mrps14, Usp5, Upb1, Mrfap1, Apoe, Spp2,
Ppif, Ebpl, Zfyve21, Wfdc2, Itm2c, Tmem256, Kcna2, Hmgn1, Txndc15, Sdf2l1, Csad, Arap1, Prdx4, Tmem14c, Cavin3, Pmvk, Snx3, Banf1, Rpl29, Ttc13, Ethe1, Gadd45gip1, Sptbn1, Rps19, C1qc,
Lamtor4, Nptxr, Tmed2, Popdc2, Naxd, Hspe1, Ssna1, Stmn1, Mgat4b, Mrps30, Ldha, Ran, Selenof, Gcgr, Tmem53, Dohh, Mcee, Myh9, Fasn, Rps10, Pdia3, Mrps23, Stac3, Mpnd, Dcxr,
Tst, Mrpl28, Naxe, Tbca, Lage3, Apoa2, Lias, LOC120101643, Atp5f1d, Nrep, Cyp4f6, Cmbl, Dynll2, Cyp2c11, Fam162a, Atp5mc1, Suclg1, Slc2a2, RGD1561181, Vps51, Samm50, Prdx2, Serpina3m, Pnp, Ephx1,
Cops9, Pgls, Csrp1, Cyp3a18, Eef2, Acat1, Ccs, Ndufv2, Cope, Glod5, Atp5mf, Micos10, Pxmp2, Acads, Gbe1, Ndufs7, Acadm, Atp5f1c, Pgk1, Psmb7, Fabp1, Sccpdh, Pdk1, Pex5, Perp,
Lamtor1, Rps20, Gstm1, Gsta3, Echdc2, Psmb9, Dab2ip, Cd74, Cyp2c22, S100a16, Dnajc9, Sod2, Ppa1, Nr1h3, Slc22a7, Cox7b, Mrps33, Ldhal1, Dnpep, Pdcd6ip, G0s2, Tsc22d1, Rdh11, Galnt11, Dgat2, Sult1e1,
Grpel1, Avpr1a, Mtarc1, Pfdn1, Capn15, Prodh2, Tubb4b, Bola3, Ndufb10, Bsg, Anpep, Ninj1, Grhpr, Mgst1, Tmem223, Nubp1, Rpl23, Prph, Ndufb8, Adipor2, Rps17, Crem, Rps6, Rarres2, Pgrmc1,
Gdi2, Pecr, G6pc1, Auh, Tubb5, Nme2, Gldc, Pcyt2, Shmt2, Slc22a18, Plbd2, Bri3, Snw1, Ddc, Mrpl53, Timm10, Haao, Mgmt, Cyp2f4, Pkdcc, Ftcd, Lsr, Snrnp25, Cth, Tmem134,
Akr1a1, Bckdhb, Slc37a4, Slc22a1, Fahd2a, Gc, Adprs, Pklr, Alas2
